Entecavir (monohydrate)_SW 1271
Homo sapiens, Harmonizome dataset Tahoe Therapeutics Tahoe 100M Perturbation Atlas

Entecavir (monohydrate) perturbation in SW 1271 cell line (Tahoe Therapeutics)

Set type: drug perturbation
Association: gene-drug perturbation associations by differential expression of gene following drug perturbation
Measurement: gene expression by RNA-seq

Increased expression (100):
GAPDH, TAF1D, ERO1A, HSP90AA1, RBM39, NAMPT, GOLGA4, PABPC1, SETD5, NUP58, WAC, ZNF292, ANXA2, HNRNPU, SLC2A3, ANXA1, HSP90AB1, RSRC2, SREK1, DSCAM, EIF1, PRRC2C, ERRFI1, KIF5B, PDPK1,
TXNRD1, FXR1, CCNL1, ANKRD11, IGFBP3, RBPJ, NPM1, MED13, SPAG9, RPL23, BIRC3, CXCL8, SF3B1, PUM2, ITCH, FNDC3B, JMJD1C, GBE1, YBX3, MAP3K2, TFG, NAP1L1, LDHA, GSK3B, ATP13A3,
PCBP2, RNF145, COG5, HOOK2, AHCTF1, PALM2AKAP2, MARCHF6, ESYT2, MATR3, RAB6A, SMC4, RPL26, UGCG, BRD2, RPS12, LRRFIP2, LCORL, TSC22D2, RB1CC1, RPLP0, POTEF, TBK1, SEC23A, HSPA9, QKI,
CLINT1, NUCKS1, ARIH1, WSB1, MORF4L2, ANXA5, XPO1, CHD1, GARS1, SNX14, HBP1, PLEKHB2, MYH9, RBM33, PSMD14, EVI5, RICTOR, NUP153, ECT2, NF1, SEC24A, MT2A, HELZ, ABL1, BIRC2

Decreased expression (100):
HMGA2, DST, ZC3HAV1, INTS6, PRSS23, NAV2, ZSWIM6, MACF1, ZBTB20, IMMP2L, PITPNC1, KCNMA1, AGAP1, RIGI, ITGA2, EXOC4, PRH1, FLNB, PTPRK, BICD1, THSD4, EGFR, PRKCA, NINL, PARP14,
RAD51B, RAI14, SPOCK1, AK1, VCL, KLHL29, GPATCH2L, FOXP1, NUFIP2, WWOX, ARHGEF28, ITGB4, AEBP2, DDX60, PCNX2, GPC6, NAV3, KIAA1671, ETV6, LRRFIP1, TIMP1, MARCKS, TBCA, ATM, ZEB1,
PCED1B, ARMH4, RIMS2, SMAD2, ASAP2, RIC8B, CMIP, JARID2, DCBLD2, PPFIBP1, ELOF1, MAP4K4, ARID1B, FAM120B, RAB10, DPYD, NT5E, CPEB4, MDGA2, ABR, EGR1, SIK2, BBS9, TNRC18, PARP4,
CEP112, NCOA2, SKIL, SEMA4B, ANKS1B, OASL, SEMA3A, TANC2, OGDH, CDH4, UBE2E2, BCKDHB, NLK, AHNAK2, RGS17, OSMR, IGF2BP3, KIAA1549L, BICRAL, TIAM2, NCOR2, PRKACB, SNED1, BDP1, PMEPA1
